PDGFRA knockdown 96h HEPG2
Homo sapiens, Enrichr library L1000 Kinase and GPCR Perturbations

Set type: genes differentially expressed after knockdown, knockout, mutation or overexpression of the named gene
Resource: https://clue.io/

Up-regulated or higher (300):
RDH8, MPIG6B, OPRL1, MAPK4, SUCLG2, KRTAP5-9, OR3A3, GDF15, IRF3, KAZN, ACOXL, ABCB9, SHH, HAND2, AKAP10, NTN3, KLF17P1, VDAC1, HOXD9, ALAD, CHRNB4, KNL1, SPX, CABP2, HGFAC,
NECTIN1, NDUFA9, ATXN2L, KRT8, CYSLTR1, JAK3, SARDH, H6PD, A2M, STAB2, CDKL5, ACADVL, LRIT1, OR3A2, NYX, CPLANE2, CPE, NPTX2, HRH4, DLX6, TMEM121, E2F2, MCF2, GPR162, SCTR,
MEF2D, MYBPC3, TULP1, SDHAP1, NPHS1, SDC1, ABCD1, FAM224A, EPHB2, MAGEB3, TAOK2, FBXO24, KIF24, GNAI1, ASMTL-AS1, MRPL13, PDC, ADAMTS20, TTLL3, VPS53, NKX2-5, LFNG, OR10H2, TCL6, SCN1A,
COL4A3, FBXL8, LOC100287483, ABHD8, SDHA, DLX4, CNTN6, SLC2A11, IDH1, LOC644450, FUT7, DTNB, FN3K, MLNR, CHRD, ATP2B3, ETV2, OXT, SMIM14, LOC100506571, HSD3B1, MAGEB4, C10orf95, PPP6C, RPL6,
ZNF280A, CAMK2N1, HTR3B, NDUFA13, SIX5, GSTA3, USB1, YES1, CACNA1G, LOC100131532, BTBD18, DPYSL2, ABI3BP, PDE6B, ZNF81, LOC100294145, ZNF205-AS1, SHMT1, CDK20, GATA2, ZNF556, PPEF2, RBM26, H3-4, LLPH,
DTX2P1-UPK3BP1-PMS2P11, CACNA1E, THOC5, KCNMB3, AMOT, CDKN2A-AS1, PIDD1, MOS, ULK4, ZC3H13, EDA, SLC9A5, UCP3, XCR1, PDE6A, NEURL1, RGS12, DENND1B, ADRB1, SMIM2, ANKMY1, PIGQ, CYRIB, EPO, LOC79999,
MROH9, ADGRV1, TK2, HNF4A, EPN2, BICRAL, FKBP4, FNDC8, LINC01711, KSR1, LRRC3, MLLT1, NOS2, GRM7, PYHIN1, PRKN, GALNT8, TP53AIP1, IDUA, LINC02249, NPY4R, FLJ20712, SCN5A, APEH, SLC38A1,
ADGB, ATXN10, PCDHB17P, CAPN11, GPR157, GRIA4, LMAN1L, SLC26A1, WHRN, KRT23, SLC5A2, MAP3K12, DHRS12, PPY2P, KCNK13, TTLL5, CPEB3, RGCC, CLSTN3, WNT11, LIM2, CHAC1, ASB4, PYGO1, GSK3A,
TCOF1, BSG, MC2R, GCM1, KCNQ4, TNR, GSC2, NOX3, TBX4, FBXW4P1, SPO11, UNC93A, PLD1, RGR, HNF1A, OPRD1, KCNA6, TAF1B, SDK2, PITPNM3, TNFSF11, MKRN3, RS1, NR5A1, CCDC70,
CHRNB3, IFNA1, ST8SIA5, SLC2A4, KIF17, TIMP1, SIGLEC8, FLJ13224, GPR135, FILIP1L, GRTP1, PIK3R4, CCAR2, RREB1, SORBS2, LY6G6E, REPS1, PTGDR, GIPR, DELEC1, PEG10, CEMP1, IL3, H4C2, CES1P1,
LINC00472, CYP2U1, ACIN1, CCDC40, IBA57, IL4, PCYT1B, MAP3K13, TNMD, CHRNA6, FCGR1A, RAN, FSTL4, CLDN9, FCN2, NFKBIL1, ASCL2, C5AR2, PDZD7, GGTLC2, SARS1, PDX1, MYO7B, KRT36, TLE6,
PFN1, IL10, GCM2, TRPV4, PLA2G2E, ZNF157, HS3ST3B1, SLCO1A2, ASS1, CRABP1, INPP4A, FAM186A, GUCY2F, EEF1AKMT2, ZNF771, PRX, FBXL6, GFRA3, CYP2A7P1, IPPK, VHL, LPAL2, SH2D3C, ADRA1A, RPS3

Down-regulated or lower (300):
NOP56, LRRK1, SNTB2, CEACAM3, KDM4D, LYRM2, TIMM50, EDC3, HEMK1, SGCB, HERC6, SNAPC3, STAT5B, YIF1B, PREX2, FBXO22, MAMLD1, FHL3, TMEM161A, SYT2, ZNF710, DBT, KAT8, SRPRA, LDHAL6B,
KLF7, ATXN7L3B, GPD2, FOXN1, CD6, ZNF16, COL19A1, DUSP8, MAPK14, HINFP, RFX3, RNF185, GDPD2, MS4A5, PAFAH1B1, DNAJB6, USP46, AKIP1, SPAG7, CGGBP1, PRAMEF11, HECW1, GOSR2, ATF6B, GNAS,
ZFR2, RPS18, ZNF552, IRS4, RAB35, TAAR3P, NUP205, MOCS3, DPF3, BTNL8, PPP5C, SEPTIN11, ZNF132, ATG13, PCDHB8, GABRG3, IDI2-AS1, SLC39A9, ZFP64, ZNF202, UBASH3A, CCHCR1, GIT2, RHBDD3, FUT4,
NOP14-AS1, ARK2N, PML, GMEB2, LINC01565, WDR44, H2AC15, PIAS2, OAZ3, R3HCC1L, PCDHA2, ST20, RASA3, PCDHGA3, JPH2, GVINP1, SLC5A4, WAPL, ARHGAP26, FAM149B1, MED14, OR52A1, CST8, PEX19, POMT1,
H2BC15, PCDHB11, BLTP1, COX10, MTERF4, ELAVL2, REEP2, ZSCAN12, FAAP100, LRCH3, FAM174B, KLHL22, EIF2B5, SNW1, OR12D2, SGSH, RNF39, ZNRF4, EDA2R, ZNF197, H2BC3, TBX2, PLAC4, SP2, TIAM1,
RNF126P1, TOP3A, KCNG1, EYA3, GPR176, RPP14, PRDM10, RNASEL, DUS2, ATXN3, RPS23, METTL2B, PRKCE, ADAM2, IKZF2, KCNJ14, SPRYD7, CCT5, CSF1, PTTG3P, B3GALT1, MADCAM1, TXNDC15, GFPT1, MNT,
AOC2, TADA2A, L2HGDH, PRKG2, BCL2L11, SOX2, EPHA5, VAMP4, RPL7, HPS1, SOCS7, ZNF549, AP4S1, DHX34, TAF6L, TBL1Y, DGKE, TAFAZZIN, MAT2A, RPS13, ZCCHC4, GUCA1A, EXTL3, FASTK, MAPKAPK5-AS1,
CFAP410, CMKLR1, MBTPS2, RPL9, TRAV8-3, ARFRP1, PDK3, EIF2D, SP1, SCUBE3, DHX9, ANKS1B, FBXW11, IP6K1, MRM1, ZNF471, DYRK2, IL17A, SCNN1G, DNAAF8, C16orf95, ITGB1BP2, VRK3, METTL18, TSC22D3,
CDK10, ADCY2, MSL3, RORB, NOCT, ZNF8, ANKHD1, PLOD3, PSMB2, ZNF335, MIER2, APAF1, MUS81, INPP5B, COX8A, MCPH1, OXA1L, EFCAB14, TNFSF18, HUS1, WARS2, DNAJB12, ZNF668, FBXL18, SGCD,
VWA7, ZBTB3, RRN3P1, SLC5A7, KIR2DL2, SCFD1, RASSF8, LZTS1, CNGB3, SLC4A7, CLK3, FYCO1, SACK1E, NFKB2, MUTYH, CASP2, DDX28, RPS27, CUL3, TEX12, SLIT1, RPL41, PRO2964, BICRA, ERCC6L,
MAU2, CYP2R1, PSORS1C1, ALOXE3, PDLIM7, ZNF480, BBS7, ZNF142, LMF2, ZNF208, PHTF2, TRD, TEF, POLDIP3, EXOSC2, HSPA1L, PAPOLG, PCDHGB5, LOC730227, F2RL3, KCNC3, SLC13A4, GNAO1, PDCD1LG2, PEX12,
ZKSCAN8, FGF23, DPH5, RPS6KB2, SIRT6, TTI2, PIGN, CASR, MTNAP1, ZNF286A, DLGAP1, RIMS1, PSMF1, CSTF1, GABRR2, KRT19P2, VPS33A, GPATCH2L, XRCC4, LOC100130741, SBF1, FOXL1, FER1L4, TNKS, RPL23A
